endometriosis DOID-289 human GSE6364 sample 947
Homo sapiens, Enrichr library Disease Perturbations from GEO

Study: GSE6364
Set type: genes differentially expressed in disease samples or models against controls
Resource: http://www.ncbi.nlm.nih.gov/geo/

Up-regulated or higher (209):
ACTA2, ACTB, ACTN4, ADI1, ANAPC4, ANXA2, ANXA2P2, AP2M1, APOD, ARPC2, ATF3, ATF4, ATP1B3, B2M, BZW2, C1QBP, C4BPA, C9orf152, CCNL1, CCT4, CD248, CDC42, CDK2AP1, CLEC4E, COL15A1,
CTAGE8, CTNNAL1, CTSW, CXCL12, CXCL13, DBI, DCAF6, DCN, DHRS3, DNAJA1, DNAJB11, DUSP1, DUSP6, DYNLL1, EEF1A1, EEF1B2, EGR1, EIF3CL, EIF3E, EIF4A1, EIF4A3, FABP5, FAU, FOS, FOSB,
FTH1, FTL, GABRP, GJA1, GLIPR1, GLO1, GOLGA6L5P, GZMA, GZMB, H3-3B, H3P6, HABP2, HAND2-AS1, HBA1, HBB, HLA-DRA, HMGN2, HNRNPA1P10, HSP90AA1, HSP90AB1, HSPA1A, HSPA5, HSPA8, HSPB1, HSPE1,
HSPG2, ID1, IER2, IER3, IFITM1, IFITM2, IFITM3, IFRD2, JUNB, KIAA0894, KLF4, LDHA, LDHB, LGALS1, LGALS3, LOC100134445, LOC100505650, LUM, MORF4L2, MT-ATP6, MT-CO1, MT-CO2, MT-CO3, MT-ND2, MT-ND3,
MT-ND4, MYC, NACA, NACA4P, NET1, NFKBIZ, NHP2, NME1, NOP10, NPIPB5, NR4A2, OAT, OLFML3, OSTC, PAEP, PAPSS1, PCOLCE, PFKFB3, PIGR, PLAAT3, PLAAT4, PLP2, PODXL, PPIA, PPP1R15B,
PSMA4, PSMA6, PSMB10, PSME2, RAN, RHEX, RHOA, RHPN2, RPL10, RPL11, RPL12, RPL13A, RPL15, RPL17, RPL18, RPL21, RPL22, RPL22L1, RPL23A, RPL24, RPL26, RPL27, RPL32, RPL34, RPL35,
RPL39, RPL4, RPL41, RPL5, RPL6, RPL7A, RPL9, RPLP0, RPS11, RPS12, RPS13, RPS15, RPS16, RPS17, RPS18, RPS2, RPS25, RPS26, RPS27, RPS29, RPS3, RPS3A, RPS5, RPS6, RPS7,
RPS9, S100A4, SERPINF1, SERPINH1, SET, SGK1, SLC25A5, SLC40A1, SNRPB2, SPARC, SPARCL1, SPON2, SRPX, STC1, SULF2, TAGLN, TCEAL3, TCEAL4, TCN1, TGFBI, TGM2, TMA7, TMEM230, TMEM45A, TNFSF10,
TPT1, TSPAN1, TUBA1A, TUBA1B, TXN, UBE2L6, WDR12, YBX1, ZDHHC7

Down-regulated or lower (391):
MGST1, EPHX1, CXCL14, ZFAS1, GAPDH, RACK1, JUP, WDR82, FBLN1, SCGB2A1, HGD, MT1X, MT1HL1, EFNA1, CEBPB, ADA2, SCGB2A2, CERS2, LRRC1, DSP, C3, NBL1, SEMA4B, H2AC19, NDFIP1,
NUS1P3, SLC3A1, RPL36, VDAC2, ADIRF, ADRA2C, SDHAP2, SAFB2, FREM2, OS9, TMBIM6, LOC728825, PLS3, SEC11C, HLA-J, ADGRG2, RAB5IF, SERPINA5, CITED4, TNFRSF1A, FTH1P5, ALDOA, SNRNP25, NDUFA3, SLC18A2,
H1-0, HINT1, RAB5B, ZYX, PAM, CHCHD10, SERINC5, ADAMTS5, UBA52, PCDHGA12, PCBP1, LINC00520, HIF1A, DDX39B, CBLB, PHYHIPL, RSRP1, GRINA, DPP4, IGF2, BASP1, RAB1A, RPS8, GADD45A, PPDPF,
TOB1, ATP6AP2, P4HA1, IDO1, CD81, MSN, CYB5R3, LINC00621, ITM2B, CRIP2, LIMS3-LOC440895, GABARAP, GRN, MTLN, TOMM7, APLP2, SGPP2, TNS2, PSAP, GPX3, CTSO, G0S2, RPL36AL, FZD6, GNG5,
PRODH, CREG1, MMP2, UCA1, MT1F, HSPA1B, C19orf33, CXCR4, ATP5F1E, ID4, CST4, COL1A2, LINC01002, CYSTM1, CUTA, SOD2, COLCA1, NDUFC2, SNRNP70, MAGED1, ERP29, CSTB, LOC100507328, RAMP1, NFE2L1,
CAPZA2, MMP26, GTF2IP1, PTGDS, RNASET2, HGS, COX7C, SFN, HINT2, H2AC6, IFI27, CTNNB1, CST3, SPATA20, GDI1, NFIL3, ZNF217, ADIPOR1, S100A1, NPDC1, GPX4, TIMP1, KLHL2, ARF5, ECHS1,
LAMA5, VNN1, GPI, TERF2IP, KRT18, APCDD1, LOC100505584, TSG101, TFPI2, STK24, COL18A1, MXI1, PILRB, NDUFB9, SDF4, IVNS1ABP, FLNA, CYBA, IGFBP4, IGFBP7, TMEM200A, CKB, SPP1, OPHN1, MXRA7,
CTSD, EEF2, NDUFS5, ATP6V0B, TNFRSF21, GNLY, ACSL5, PRDX5, HDGF, ATP6V1A, MGAT4B, TRAPPC1, RTN3, SPINT2, HMGN1, DKK1, BTBD3, BACE2, MYL12B, MGST3, RPN1, CEBPD, NUPR1, ASAH1, DYNLT3,
IRS2, SLC39A14, NDUFA1, WASH2P, CD63, GNAI1, LAPTM4A, CRYAB, IFNGR1, MIR21, SUMF2, CYP26A1, PTMAP5, H2BC12, NPTN, GABARAPL1, CAPNS1, MIF, NAP1L1, RNASEK, SLC25A3, LOC100288985, CDIPT, WASH3P, SLC34A2,
GALNT11, HERPUD1, EPS8, LRATD2, PTMA, HOXA5, P4HB, CDH1, WFDC2, BEX3, MPC1, PTN, HLA-DMB, VMP1, CLDN7, VPS51, HLA-A, KPNB1, CTSB, CYP1B1, ZFP36, VIM, FAM110C, TMED9, PKDCC,
LYPLAL1, ACADVL, TXNIP, ATP6AP1, CHODL, GABARAPL2, FIBP, CRIP1, ARHGDIA, AMIGO2, TMED2, RPSA, ARG2, NUS1, KDELR1, LEPROT, CD151, ATP6V0C, RNF19A, MT2A, PAN3, SAT1, CIRBP, ERRFI1, TM9SF2,
TBCK, LOC100510649, ANKRD55, CCDC92, PPIB, UBA1, PIM3, LOC100505776, MARCKSL1, TPD52L1, PKM, PGR, HLA-C, TJP1, SDCBP2, KRT19, H19, S100A16, CST1, PRXL2A, LOC100506748, S100P, MFAP5, TALDO1, MRPS2,
WASH7P, GRAMD1C, BLOC1S5, C12orf57, WDR45B, CTSA, NFKBIA, DDIT4, PTGS1, SERPING1, CD9, DEPP1, SECISBP2L, OVOS2P, TSPAN13, SELENOP, TMSB4X, ANXA1, ADRA2A, MRFAP1, NDUFA13, PEBP1, MT1G, HYOU1, ZBTB20,
NPC2, LAMP1, RAB8A, PFN1, RAB11A, SCGB1D2, HLA-G, NDRG1, HNRNPH1, COX6C, KIAA1191, ENPP3, CLDN3, PAPLN, CCN2, COL6A2, CRISP3, XBP1, SDCBP, ECM1, EPCAM, PLEKHA1, DUSP2, TSTD1, MT1H,
OAZ1, RGL1, SHROOM3, DUT, RPL3, ATP5ME, C2CD4A, IGF1, UBC, IRX3, IDO2, VPS52, TSPAN8, IGFBP3, VCAN, TM4SF1, LAMB1, ATP5MK, MUC1, PWWP3B, TSPO, PPM1H, GLUD1, DEFB1, PNRC1,
S100A11, RPL13AP6, CCN1, WASF2, VAMP8, GOLPH3, CFL1, NEAT1, CHKB, RIMKLB, C2CD4B, VAT1, UQCRB, MAP3K5, FXYD2, NCOA4
